Organism: Homo sapiens
Source: Harmonizome dataset CMAP Signatures of Differentially Expressed Genes for Small Molecules
Set type: small molecule perturbation
Association: gene-small molecule associations by differential expression of gene following small molecule perturbation
Measurement: gene expression by microarray

Increased expression (100):
FEM1C, PRKCD, LUZP4, CHGB, DRC4, SLC6A12, RPS2, MTF1, BEX1, CLEC1A, CACNA1I, PRDM2, LHX3, POP1, SCLY, HLA-DOA, LOC729164, CLEC11A, SEZ6L, PEX11A, CALB2, ATP13A3, FARP1, RGS4, N4BP2L2,
FABP4, ATP10B, PAFAH1B2, SLC24A2, PMM2, TSPYL2, TGFBRAP1, NKIRAS2, PTCRA, EYA4, CILP, GOSR1, CD8A, KLHL28, PLXNA1, CHST11, CBX4, CHRNA3, HERC2P3, OAS1, JPT2, MAGED2, ASB13, GABBR2, ANGPTL4,
NR6A1, RNASET2, EPB41L5, KRT17, FOXO1, DTX4, LOC440895, RRP1B, RAD23B, MED31, BMP10, DEFB4A, IKBKB, FKBP11, WIZ, PPP2R3A, PTPRA, PSIP1, C6orf62, EXTL2, LY86, CELF2, CPB1, SLC4A4, PF4,
SFTPB, PRKCQ, RSL1D1, ADAM22, ASF1A, BICD1, PSG3, SLC7A4, ACSS3, ACSM3, PRODH2, TIAM2, HS3ST2, ABAT, PSG6, AFF1, LOC647070, ITSN2, RALGDS, NTRK2, TP53I11, PIGR, PLIN2, CHRNA2, AMT

Decreased expression (100):
- AAAS (aladin WD repeat nucleoporin)
- ADAM23 (ADAM metallopeptidase domain 23)
- ADAMTS1 (ADAM metallopeptidase with thrombospondin type 1 motif 1)
- ANXA2P2 (annexin A2 pseudogene 2)
- APOL6 (apolipoprotein L6)
- ATF6 (activating transcription factor 6)
- ATXN2 (ataxin 2)
- BICRA (BRD4 interacting chromatin remodeling complex associated protein)
- BSCL2 (BSCL2 lipid droplet biogenesis associated, seipin)
- BTBD2 (BTB domain containing 2)
- C3orf18 (chromosome 3 open reading frame 18)
- CCDC87 (coiled-coil domain containing 87)
- CCN1 (cellular communication network factor 1)
- CCN2 (cellular communication network factor 2)
- CCNJL (cyclin J like)
- CHST15 (carbohydrate sulfotransferase 15)
- CLDN17 (claudin 17)
- CLK1 (CDC like kinase 1)
- COL19A1 (collagen type XIX alpha 1 chain)
- CRYAA (crystallin alpha A)
- CYP2J2 (cytochrome P450 family 2 subfamily J member 2)
- DECR2 (2,4-dienoyl-CoA reductase 2)
- DHX38 (DEAH-box helicase 38)
- DLK2 (delta like non-canonical Notch ligand 2)
- EPN1 (epsin 1)
- ERCC2 (ERCC excision repair 2, TFIIH core complex helicase subunit)
- ESM1 (endothelial cell specific molecule 1)
- FAF1 (Fas associated factor 1)
- FANCE (FA complementation group E)
- FCGRT (Fc gamma receptor and transporter)
- FGF6 (fibroblast growth factor 6)
- FRMD1 (FERM domain containing 1)
- FSCN3 (fascin actin-bundling protein 3)
- FZD8 (frizzled class receptor 8)
- GAGE3
- GLRA2 (glycine receptor alpha 2)
- GSTT1 (glutathione S-transferase theta 1)
- HP1BP3 (heterochromatin protein 1 binding protein 3)
- IFIT1 (interferon induced protein with tetratricopeptide repeats 1)
- IL18 (interleukin 18)
- IL25 (interleukin 25)
- ITGB2 (integrin subunit beta 2)
- ITPRID2 (ITPR interacting domain containing 2)
- JRKL (JRK like)
- KIFC3 (kinesin family member C3)
- KRT15 (keratin 15)
- LINC00339 (long independently transcribed non-coding RNA 339)
- LOC79999
- LRRC37A4P (leucine rich repeat containing 37 member A4, pseudogene)
- MACROH2A2 (macroH2A.2 histone)
- MFSD12 (major facilitator superfamily domain containing 12)
- MOB3B (MOB kinase activator 3B)
- MON1B (MON1 vesicular trafficking associated B)
- MPV17 (mitochondrial inner membrane protein MPV17)
- MTERF4 (mitochondrial transcription termination factor 4)
- NPTX1 (neuronal pentraxin 1)
- NT5C (5', 3'-nucleotidase, cytosolic)
- NTSR1 (neurotensin receptor 1)
- OR12D2 (olfactory receptor family 12 subfamily D member 2)
- PACS1 (phosphofurin acidic cluster sorting protein 1)
- PFAS (phosphoribosylformylglycinamidine synthase)
- PIGZ (phosphatidylinositol glycan anchor biosynthesis class Z (Gwada blood group))
- PLAU (plasminogen activator, urokinase)
- PLEKHJ1 (pleckstrin homology domain containing J1)
- PLEKHM2 (pleckstrin homology and RUN domain containing M2)
- POLM (DNA polymerase mu)
- POTEKP (POTE ankyrin domain family member K, pseudogene)
- PPIP5K1 (diphosphoinositol pentakisphosphate kinase 1)
- PRSS50 (serine protease 50)
- PTGES2 (prostaglandin E synthase 2)
- PTX3 (pentraxin 3)
- RBM10 (RNA binding motif protein 10)
- SERPINE1 (serpin family E member 1)
- SERPINH1 (serpin family H member 1)
- SH3GL1 (SH3 domain containing GRB2 like 1, endophilin A2)
- SLC4A2 (solute carrier family 4 member 2)
- SLC6A5 (solute carrier family 6 member 5)
- SLC9A1 (solute carrier family 9 member A1)
- SNX10 (sorting nexin 10)
- SPINT1 (serine peptidase inhibitor, Kunitz type 1)
- TAF12 (TATA-box binding protein associated factor 12)
- TAP1 (transporter 1, ATP binding cassette subfamily B member)
- TCEAL1 (transcription elongation factor A like 1)
- TET3 (tet methylcytosine dioxygenase 3)
- THBS4 (thrombospondin 4)
- TLN1 (talin 1)
- TMEM127 (transmembrane protein 127)
- TRAPPC11 (trafficking protein particle complex subunit 11)
- TRAPPC12 (trafficking protein particle complex subunit 12)
- TREM1 (triggering receptor expressed on myeloid cells 1)
- TUT7 (terminal uridylyl transferase 7)
- ULK1 (unc-51 like autophagy activating kinase 1)
- USP29 (ubiquitin specific peptidase 29)
- VEGFB (vascular endothelial growth factor B)
- VNN3P (vanin 3, pseudogene)
- WDR13 (WD repeat domain 13)
- WDR46 (WD repeat domain 46)
- YPEL1 (yippee like 1)
- ZNF189 (zinc finger protein 189)
- ZNF324 (zinc finger protein 324)

Gene list: pirinixic acid-464
